Organism: Homo sapiens
Source: Harmonizome dataset LINCS L1000 CMAP CRISPR Knockout Consensus Signatures
Set type: gene perturbation
Association: gene-gene associations by differential expression of gene A following perturbation of gene B
Measurement: gene expression by L1000 assay

Increased expression (250):
SPRED2 NAV2 LSM5 DNAJA3 SERPINA1 FAIM FZD5 NID1 ACKR3 XIC XPO7 FGFR1 CPE TXLNA LPCAT1 SMC1A CADM1 COL4A5 CXCL11 MAN2A1 LMO3 OSBPL10 CDC42EP3 AUTS2 NEDD9
FBP1 GAB2 KCTD14 TRIB3 IL32 IDO1 AMOTL2 PGGHG CA2 FRY SNAP25 DAPK1 CAMK2N1 TUBB2B TENT4A RPS6KA2 BMP2 ARNT2 UBR4 ADM CAV1 WARS1 IGFBP5 HYOU1 KRT18
EIF2S3 SDC4 EXT1 TLR4 PRUNE2 CX3CL1 CXCL14 PAFAH1B1 SYBU PCSK1 POGK OGT CXCL10 SNHG14 DDX3X NANOG RNF128 SNX7 PRKDC RPL10 EIF5A PCK1 CXCL9 GJA1 PLCB4
NKX2-1 DDR2 ATP9A GBP1 JCAD PHIP RGS5 GRK5 PBX3 ABCC1 SLC25A6 KIF1A NEFH SEZ6L2 DPYSL3 SRSF1 SIRPA CGA NPIPB3 MYO1D PLIN2 ITSN1 PTBP1 KCNK3 HNRNPU
ESYT1 RRS1 EIF4G2 ZNF160 CBS EEF1A2 NPTX1 RTN2 ZNF638 PLEKHM1 HNRNPH3 HELLS DACH1 APLP2 C14orf132 P4HB MGLL EPB41L3 SDC3 SIRT3 SCGB1D2 CHST1 HNRNPA3 ZBTB20 SLC38A1
NR4A2 NCOA2 LOXL2 REEP1 ARPP19 FLRT3 DRAM1 FAM13A SARAF GAL SEMA6A IGF2R FBN2 PELI1 CDIPT STIP1 CHKB NBPF10 SEPTIN10 TMEM131 ZNF512B SCUBE2 BRINP1 TMEFF1 INA
MGRN1 ZFAND5 RBPMS RET ZNF83 DOCK9 CD200 PSMD2 L1CAM DKFZP586I1420 AURKB ETS2 SRSF4 EGR3 LDOC1 SGK1 ASS1 DENND5A DDX21 TOX MTUS1 CXADR VANGL1 NINL UBA6
RBM34 BEX1 TTC39A DTX4 MAST4 HNRNPM HOXB6 HSP90AB1 DKK3 TMEM176B LRP4 STX16 ARSL ANKS1B STC2 GALNT6 CDC42BPB FNBP1L MACF1 TPP1 NCOR2 PRR11 DST AP3D1 PTPRE
KDR HOXB5 SGCG NDRG1 OBSL1 CSAD GRP RAI2 RANBP2 SLC7A11 PXDN TBX3 LIMCH1 CPB1 SCGN GREB1 GBP2 IGF2BP3 IPO7 WASHC5 CACNA2D2 RTN4 NCALD SCD RGCC
ZC3HAV1 RNF38 TNS3 GTPBP2 DCLK1 SEC14L1 ELAPOR1 DDX17 GCC2 CD93 DYNLL1 NONO ZNF611 MCL1 FNDC3B MEIS2 ECPAS CBX1 MEX3D TLE2 PIK3C2B MYO10 PPP2CB PHKA2 MMP2

Decreased expression (248):
LTF, S100A9, LCN2, S100A8, FABP5, S100P, CSTA, KRT13, CXCL8, S100A7, KRT15, SLPI, PI3, ALDH3A1, KRT5, MLF1, CXCL1, TCN1, SPRR3, KRT19, IGFBP4, RARRES1, GABRP, SERPINF1, GPRC5A,
FABP7, CYP1B1, CD59, GPM6B, KRT6A, C1S, MSMB, SSBP2, METRN, S100A2, SFRP1, CST7, SERPINB3, GALNT1, MNAT1, CEBPA, IL1RN, RHCG, POU2AF1, S100A12, CSRP3, CYBA, KYNU, MT1X, CD48,
FXYD3, SRPX, PTGES, DCK, HTRA1, CENPU, NPC2, H1-2, FAM216A, DSG3, CXCL5, BAMBI, SERPINB5, ALDH1A3, STEAP1, SCEL, TACSTD2, IDI1, LY86, COMMD8, LY6D, PITX1, BTK, TSPYL5, RPA3,
ETNK1, IFT20, ADK, CETN2, GPX2, KRT14, LXN, CXCL12, CRNN, ANXA1, KDELR3, REEP5, SPRR1B, JCHAIN, CHRDL1, SPP1, MGP, SPRR1A, NDRG2, ALDH1A1, COPS7A, EAPP, TRIM29, POLR2G, BLVRB,
MAGED1, PCCB, TM4SF1, C1R, P2RX5, BMP4, ATP6V1D, OXSM, HIGD1A, CSRP2, KRT6B, PITX3, LGALS13, CAPN1, MAL, IDH2, AK1, FGFBP1, UAP1, CDC42, TSPAN1, NR2F2, ATOX1, ACAT1, VCAM1,
HSBP1, CEL, MUC5B, SKIC8, ADH1B, LPXN, POLB, TPSAB1, CCL19, TRAPPC2L, C3, EMP1, HSPA14, LAT2, DCXR, ATP5MJ, H2AC25, SYNGR2, IKBKE, CMC2, FOXC1, MPO, TENT5C, PPP2R3C, H2BC12,
RCAN1, LRRC23, SCAND1, MREG, RPL26L1, DNAJC15, SH3BGR, GOLT1B, MUC5AC, CD69, OGFRL1, ORC5, AKR1B10, SERPINB4, TSPAN6, TMED3, KRT10, CIB1, SASH3, MUC1, ZNF185, LSP1, SPRR2B, GLT8D1, RER1,
TMEM100, ZNF226, PHYH, MRPS28, PLTP, HPRT1, CD9, TFPI, ZNHIT1, PSCA, MYB, PCOLCE2, PIR, FKBP10, RLIG1, PSMB3, S100B, ENDOG, SLC38A6, DCN, APOO, BBLN, PSME1, ARPC1B, SRPRB,
POLR2F, FMO3, GNG7, SKP1, PDLIM3, ITGAE, EIF1AY, OAT, FAM162A, FKBP11, FXYD1, EAF2, SERPINE2, CHPT1, FUCA1, COQ8A, PROM1, YBX3, IGLL1, VRK1, NDUFA3, KLF2, CLEC11A, F12, VAMP8,
FCGR2B, CHP1, S100A14, PCTP, SRPX2, ATP5F1C, DPM3, EXOSC4, SFRP4, BUD31, MBL2, SLC27A5, DIMT1, CSTB, UBL3, CTSK, BBOF1, TMPRSS11D, IER3IP1, NCF4, TMEM231, MRPS33, TCL1A

Set: EREG
epiregulin. Epiregulin is a member of the epidermal growth factor family. Epiregulin can function as a ligand of EGFR (epidermal growth factor receptor), as well as a ligand of most members of the ERBB (v-erb-b2 oncogene homolog) family of tyrosine-kinase receptors. [provided by RefSeq, Jul 2008] (NCBI Entrez Gene Database, 2069)
Link: https://ncbi.nlm.nih.gov/gene/2069
